Experiment: INSM1 KO MOUSE GSE46139 CREEDSID GENE 2229 UP
Species: Mus musculus (genes given as human orthologs)
Database: ChEA3 benchmark signatures
Content: genes that go up after a single transcription factor is knocked out, knocked down or overexpressed (GEO study)

Genes (279):
ABHD14B, ACADM, ACTC1, ADIPOR1, ADNP, AGRN, AKR1A1, ALAD, ALDOC, AMFR, ANAPC13, ANKMY2, ANXA2, APLP2, APRT, ARGLU1, ARHGEF19, ARL6IP1, ATP5F1B, ATP5IF1, ATP6V0E1, AXL, BDH2, BNIP3L, BRI3,
CADPS2, CALML4, CASP2, CDKN1C, CDV3, CERS2, CHRNB1, CKB, CLDN4, CLDN6, CMC1, COL18A1, COL4A1, COL4A2, COX14, COX5B, COX7C, CRIP2, CSRP2, CSTB, CTNNA1, CTNNAL1, CUL7, CYB5B, DDIT4L,
DDRGK1, DENND2B, DLK1, DYNLT2B, ECH1, EEF1G, EFNA5, EIF3F, ELOVL5, EML4, EMP1, ENDOD1, ENO1, ENTPD4, ESAM, ETS2, EXT1, F2R, FAM114A2, FAM53A, FAU, FKBP4, FLRT3, FNBP1L, GAB1,
GADD45G, GAK, GAPDH, GARNL3, GLO1, GPC1, GPC3, GPX1, GRB10, GRHL2, GRN, GSPT1, GSTA4, GTPBP2, HEY1, HIGD2A, HMGN3, HP1BP3, HSD17B4, HSD17B8, HSF1, HSPA8, HYAL2, IFITM2, IGF2BP2,
IGFBP5, ILF2, IRF2, ITPRID2, KDM3A, KLK8, LAMC1, LAMP2, LAPTM5, LDB1, LDHA, LLGL2, LMO4, LRIG3, MAF1, MAGED1, MANBAL, MATR3, MDK, MFAP2, MFGE8, MGP, MIDN, MIF, MMP14,
MSC, MSX1, MT1A, MYCL, MYH9, MYL1, NCK2, NDRG1, NDUFA3, NDUFA6, NFATC4, NFIB, NFIX, NHERF1, NISCH, NRAS, NRCAM, NREP, NUAK2, NXN, OCRL, OGT, OST4, OSTF1, PARM1,
PARVA, PDE1B, PDGFA, PDLIM3, PDPN, PFKL, PHACTR4, PIGX, PIK3R1, POP4, PPIC, PPP1R1A, PPP1R3C, PPP1R9A, PRDX1, PRDX4, PRR15, PSMA5, PTPRD, PTTG1IP, RAB15, RALBP1, RASL11B, RBM5, RBMS2,
RBPMS, REEP1, RELN, RIPK4, RNPEPL1, ROBO1, RPA3, RPL10, RPL12, RPL19, RPL22, RPL23A, RPL24, RPL27, RPL31, RPL34, RPL35, RPL35A, RPL36A, RPL37, RPL39, RPL41, RPLP1, RPS10, RPS12,
RPS13, RPS14, RPS15, RPS16, RPS19, RPS20, RPS21, RPS24, RPS27, RPS4X, RPS7, RPS9, S100A8, S100A9, SALL2, SAP30L, SATB1, SDK1, SEPTIN2, SERF2, SIVA1, SIX1, SLC1A3, SLC27A2, SLC2A1,
SLC40A1, SLN, SMAD4, SMARCA1, SMARCA2, SNN, SPARC, SPECC1L, SSR3, ST6GAL1, STRAP, STYX, SULF1, TALDO1, TAPT1, TCF4, TCF7L1, TEAD2, TENM4, TGFBR2, THAP11, TIMP2, TLK1, TMBIM6, TMEM256,
TMEM68, TMEM9, TNFAIP1, TNNT1, TPBG, TRIM8, TRIOBP, TRMT1L, TSC2, TSPAN12, TUBB2B, TXNDC15, TXNIP, UACA, UBAP2, UPF2, UQCR10, UQCRC2, UQCRH, UROD, VCL, VEZF1, WBP1L, WWC2, ZFHX3,
ZFP36L1, ZFYVE21, ZMAT4, ZYX
